ZNF800
Homo sapiens, CM4AI KOLF21J CRISPRi Gene Perturbation Atlas, Harmonizome

Up-regulated genes (240):
NPHS2, ZCCHC12, NDUFS3, NSMCE3, PSORS1C1, GPR33, SPDEF, SPACDR, NME6, H2BW2, CBLIF, CST6, TBC1D10A, HUS1B, ATP8B2, UTP20, PPIP5K2, GALR3, WDR87, PCDHB11, PRSS21, ISL1, LOC124901449, GATA1, HSPA9,
PCDH8, SLFN12L, NDRG1, ANKRD55, NOX1, STYXL2, CELF3, PCDHGA9, GGACT, SQOR, AMER3, IKBKG, ZNF804B, RPS17, TMPRSS6, TMPRSS13, FAM90A1, NPPC, C6, SELENOW, PEAK3, SEPTIN14, NKPD1, TNFRSF19, ANKRD61,
CPSF6, TMEM200A, FGF23, ACER1, SUN3, PALMD, MYL5, DAPL1, VASN, UBA7, PROX2, RFX4, ATP5F1E, CPB2, NXPH4, LONRF1, COMP, LDHAL6A, TLCD3B, CCDC83, PRSS50, RHOD, PON1, IL9R, MAPK11,
RNF113B, ERFL, C11orf16, SUMO3, SLC16A4, PLPP4, EPB41L2, FAM167A, RASA4, ZNF697, EHF, SPIB, TMEM71, OR2B6, RBBP7, CD8B, SMPD1, TEX29, GSDMC, GNMT, NR2F1, FKBP10, NME5, SOCS7, THBD,
MS4A4E, SLC2A4, CPNE9, VWA5B2, NFIX, DAZAP1, ZBED8L, ARHGAP10, TUBB1, RBP4, EIF2AK1, IL22RA2, HBD, FBXO47, PFDN5, PSMD4, KLRF1, SLC22A8, RNF39, PHKA2, TXNIP, NDUFS5, MT1G, GAD2, NEURL1,
C20orf204, LIN9, EMP1, CALR, ELP6, FAM153A, HAS2, NANOS3, PNMA6F, RGCC, SLN, SLC5A1, ASCL2, ST8SIA4, RIIAD1, SRGN, SPINK9, SIGLEC6, NRGN, NCKAP1, FBXL8, FAM90A12, CHADL, BAAT, KCNN4,
CCT2, HLA-DPA1, RRP9, NUTM2A, NDUFA2, HMGB1, OC90, C1orf232, VSTM2L, PSME3, APOC2, CDHR5, MORF4L2, FOLR3, PHC3, ZC3H11C, SFTPB, GDNF, ADAM20, RIMBP2, PSMA8, GFAP, TRPV6, SSR1, CDIN1,
ASGR2, GNL3L, BIN2, DOC2A, CNGB1, GDF10, BTG4, ZNF467, SLC9B1, KCNJ1, TNFAIP3, CTPS2, GCKR, CAPS, PIGK, EMSY, GJB3, GET3, GOLGA8K, MUSK, DMBX1, RARRES2, CFAP141, CD6, PROP1,
COL6A5, AKT2, NIPSNAP2, DARS1, H2BC1, DMTN, ATP6V1C1, PPP1R27, NMD3, SNX2, ACAD11, CLCA1, CTCFL, ABCD2, RNF187, PTGFR, CLDN34, HK3, CABIN1, SMIM31, GPR21, TDRD7, BCAN, TMEM190, CSRNP1,
TNS4, KCNA2, ATXN7L2, ACOD1, WT1, REN, APOA2, CALHM5, GABRR2, BTK, WDR74, SELE, TGM6, CCDC28A, GPR142
